Organism: Homo sapiens
Source: Enrichr library LINCS L1000 Chem Pert
Set type: genes differentially expressed after treatment with a drug or compound
Resource: https://clue.io/

Up-regulated or higher (76):
- EPOR (erythropoietin receptor)
- CTRB2 (chymotrypsinogen B2)
- PACSIN3 (protein kinase C and casein kinase substrate in neurons 3)
- IFT81 (intraflagellar transport 81)
- SNCA (synuclein alpha)
- ERGIC3 (ERGIC and golgi 3)
- IL27RA (interleukin 27 receptor subunit alpha)
- ITGB5 (integrin subunit beta 5)
- APEH (acylaminoacyl-peptide hydrolase)
- CNOT8 (CCR4-NOT transcription complex subunit 8)
- USP14 (ubiquitin specific peptidase 14)
- APRT (adenine phosphoribosyltransferase)
- CLN3 (CLN3 lysosomal/endosomal transmembrane protein, battenin)
- BLNK (B cell linker)
- CENPM (centromere protein M)
- ADRB3 (adrenoceptor beta 3)
- SYNGR3 (synaptogyrin 3)
- TM4SF1 (transmembrane 4 L six family member 1)
- BNC2 (basonuclin zinc finger protein 2)
- CLDN7 (claudin 7)
- SLC27A3 (solute carrier family 27 member 3)
- ANKRD12 (ankyrin repeat domain 12)
- BLOC1S1 (biogenesis of lysosomal organelles complex 1 subunit 1)
- ASRGL1 (asparaginase and isoaspartyl peptidase 1)
- B9D2 (B9 domain containing 2)
- ABCA6 (ATP binding cassette subfamily A member 6)
- MISP (mitotic spindle positioning)
- BAG4 (BAG cochaperone 4)
- DLGAP2 (DLG associated protein 2)
- BEX4 (brain expressed X-linked 4)
- PPP2R5A (protein phosphatase 2 regulatory subunit B'alpha)
- TRIM13 (tripartite motif containing 13)
- TCF12 (transcription factor 12)
- CCL5 (C-C motif chemokine ligand 5)
- ERLIN1 (ER lipid raft associated 1)
- ITGA5 (integrin subunit alpha 5)
- ASPN (asporin)
- C11ORF48
- PTK2B (protein tyrosine kinase 2 beta)
- GSTZ1 (glutathione S-transferase zeta 1)
- ABCA5 (ATP binding cassette subfamily A member 5)
- IGF2BP2 (insulin like growth factor 2 mRNA binding protein 2)
- ALOX5AP (arachidonate 5-lipoxygenase activating protein)
- EOLA1 (endothelium and lymphocyte associated ASCH domain 1)
- BTNL2 (butyrophilin like 2)
- ATXN1 (ataxin 1)
- EP300 (EP300 lysine acetyltransferase)
- GRID2 (glutamate ionotropic receptor delta type subunit 2)
- CDC14A (cell division cycle 14A)
- GULP1 (GULP PTB domain containing engulfment adaptor 1)
- XK (X-linked Kx blood group antigen, Kell and VPS13A binding protein)
- IFI44L (interferon induced protein 44 like)
- GAR1 (GAR1 ribonucleoprotein)
- CDHR1 (cadherin related family member 1)
- ADCY2 (adenylate cyclase 2)
- ART3 (ADP-ribosyltransferase 3 (inactive))
- STK10 (serine/threonine kinase 10)
- RBMS1 (RNA binding motif single stranded interacting protein 1)
- ACTL7A (actin like 7A)
- TMEM267 (transmembrane protein 267)
- AP3S2 (adaptor related protein complex 3 subunit sigma 2)
- CASKIN2 (CASK interacting protein 2)
- EPN2 (epsin 2)
- ITGB6 (integrin subunit beta 6)
- PCLAF (PCNA clamp associated factor)
- PROS1 (protein S)
- BTF3P11 (basic transcription factor 3 pseudogene 11)
- ARID5A (AT-rich interaction domain 5A)
- HESX1 (HESX homeobox 1)
- CALY (calcyon neuron specific vesicular protein)
- ADH5 (alcohol dehydrogenase 5 (class III), chi polypeptide)
- CRY2 (cryptochrome circadian regulator 2)
- CD81 (CD81 molecule)
- CNOT3 (CCR4-NOT transcription complex subunit 3)
- DCAF10 (DDB1 and CUL4 associated factor 10)
- FEZ2 (fasciculation and elongation protein zeta 2)

Down-regulated or lower (33):
- AASS (aminoadipate-semialdehyde synthase)
- ADPRM (ADP-ribose/CDP-alcohol diphosphatase, manganese dependent)
- AMPD1 (adenosine monophosphate deaminase 1)
- AMPD2 (adenosine monophosphate deaminase 2)
- ANXA11 (annexin A11)
- ATOX1 (antioxidant 1 copper chaperone)
- CA5BP1 (carbonic anhydrase 5B pseudogene 1)
- CCNC (cyclin C)
- CD8B (CD8 subunit beta)
- CDC40 (cell division cycle 40)
- CDKN2A (cyclin dependent kinase inhibitor 2A)
- CLCNKB (chloride voltage-gated channel Kb)
- CLINT1 (clathrin interactor 1)
- CORO1A (coronin 1A)
- CR2 (complement C3d receptor 2)
- DENND3 (DENN domain containing 3)
- DPY19L1 (dpy-19 like C-mannosyltransferase 1)
- G6PC2 (glucose-6-phosphatase catalytic subunit 2)
- GNB5 (G protein subunit beta 5)
- GUCY1A2 (guanylate cyclase 1 soluble subunit alpha 2)
- IL6ST (interleukin 6 cytokine family signal transducer)
- KCND3 (potassium voltage-gated channel subfamily D member 3)
- KERA (keratocan)
- NAXD (NAD(P)HX dehydratase)
- NOTCH1 (notch receptor 1)
- NRIP3 (nuclear receptor interacting protein 3)
- PTPN21 (protein tyrosine phosphatase non-receptor type 21)
- ZNF783 (zinc finger protein 783)
- ZNF787 (zinc finger protein 787)
- ZNF79 (zinc finger protein 79)
- ZNHIT2 (zinc finger HIT-type containing 2)
- ZNHIT3 (zinc finger HIT-type containing 3)
- ZNHIT6 (zinc finger HIT-type containing 6)

Gene list: CPC010 MCF7 24H-BRD-K86492010-10.0
